# estradiol-6928

Organism: Homo sapiens
Source: Harmonizome dataset CMAP Signatures of Differentially Expressed Genes for Small Molecules
Set type: small molecule perturbation
Association: gene-small molecule associations by differential expression of gene following small molecule perturbation
Measurement: gene expression by microarray

Increased expression (100):
- A4GALT (alpha 1,4-galactosyltransferase (P1PK blood group))
- ABCA8 (ATP binding cassette subfamily A member 8)
- ABHD6 (abhydrolase domain containing 6, acylglycerol lipase)
- ACRV1 (acrosomal vesicle protein 1)
- ACSL4 (acyl-CoA synthetase long chain family member 4)
- ALDH7A1 (aldehyde dehydrogenase 7 family member A1)
- ANP32A-IT1 (ANP32A intronic transcript 1)
- ARMCX4 (armadillo repeat containing X-linked 4)
- ATP8B2 (ATPase phospholipid transporting 8B2)
- BCL11B (BCL11 transcription factor B)
- CACNA1I (calcium voltage-gated channel subunit alpha1 I)
- CC2D1A (coiled-coil and C2 domain containing 1A)
- CDC14A (cell division cycle 14A)
- CDON (cell adhesion associated, oncogene regulated)
- CEP162 (centrosomal protein 162)
- CLSTN2 (calsyntenin 2)
- CLU (clusterin)
- COL8A2 (collagen type VIII alpha 2 chain)
- CTAG2 (cancer/testis antigen 2)
- CYP2U1 (cytochrome P450 family 2 subfamily U member 1)
- DEF6 (DEF6 guanine nucleotide exchange factor)
- DNAJB9 (DnaJ heat shock protein family (Hsp40) member B9)
- EFEMP1 (EGF-like fibulin extracellular matrix protein 1)
- EGR3 (early growth response 3)
- ELK4 (ETS transcription factor ELK4)
- ELL2 (elongation factor for RNA polymerase II 2)
- FAM149A (family with sequence similarity 149 member A)
- FAM169A (family with sequence similarity 169 member A)
- FCMR (Fc mu receptor)
- FEZ1 (fasciculation and elongation protein zeta 1)
- FGF2 (fibroblast growth factor 2)
- FGFR1 (fibroblast growth factor receptor 1)
- FRMPD1 (FERM and PDZ domain containing 1)
- GAB2 (GRB2 associated binding protein 2)
- GLI2 (GLI family zinc finger 2)
- GLI3 (GLI family zinc finger 3)
- GPC4 (glypican 4)
- HESX1 (HESX homeobox 1)
- HLA-DMA (major histocompatibility complex, class II, DM alpha)
- HOXC10 (homeobox C10)
- HPS1 (HPS1 biogenesis of lysosomal organelles complex 3 subunit 1)
- IL1RN (interleukin 1 receptor antagonist)
- INHBE (inhibin subunit beta E)
- IQCE (IQ motif containing E)
- KCNK12 (potassium two pore domain channel subfamily K member 12)
- KIF13B (kinesin family member 13B)
- KRT13 (keratin 13)
- KRT15 (keratin 15)
- LOX (lysyl oxidase)
- LRRC41 (leucine rich repeat containing 41)
- MED1 (mediator complex subunit 1)
- MINDY1 (MINDY lysine 48 deubiquitinase 1)
- NLE1 (notchless homolog 1)
- NNAT (neuronatin)
- NOCT (nocturnin)
- NPR3 (natriuretic peptide receptor 3)
- NRF1 (nuclear respiratory factor 1)
- OGFR (opioid growth factor receptor)
- OR7E47P (olfactory receptor family 7 subfamily E member 47 pseudogene)
- OSGIN1 (oxidative stress induced growth inhibitor 1)
- OVGP1 (oviductal glycoprotein 1)
- PAK4 (p21 (RAC1) activated kinase 4)
- PCDHB17P (protocadherin beta 17 pseudogene)
- PDE4A (phosphodiesterase 4A)
- PEX10 (peroxisomal biogenesis factor 10)
- PIN4 (peptidylprolyl cis/trans isomerase, NIMA-interacting 4)
- PLCB1 (phospholipase C beta 1)
- POLQ (DNA polymerase theta)
- PPFIA3 (PPFI scaffold protein A3)
- PPP2R3A (protein phosphatase 2 regulatory subunit B''alpha)
- PRRG2 (proline rich and Gla domain 2)
- PSEN2 (presenilin 2)
- PTN (pleiotrophin)
- PTPN11 (protein tyrosine phosphatase non-receptor type 11)
- PTPRF (protein tyrosine phosphatase receptor type F)
- RHO (rhodopsin)
- RREB1 (ras responsive element binding protein 1)
- SCN1B (sodium voltage-gated channel beta subunit 1)
- SEMA4D (semaphorin 4D)
- SERPINA1 (serpin family A member 1)
- SGCE (sarcoglycan epsilon)
- SIPA1L3 (signal induced proliferation associated 1 like 3)
- SLC12A8 (solute carrier family 12 member 8)
- SLITRK2 (SLIT and NTRK like family member 2)
- SNAPC5 (small nuclear RNA activating complex polypeptide 5)
- SPON1 (spondin 1)
- SUN2 (Sad1 and UNC84 domain containing 2)
- SYDE1 (synapse defective Rho GTPase activating protein 1)
- TAF9B (TATA-box binding protein associated factor 9b)
- TIMM17A (translocase of inner mitochondrial membrane 17A)
- TNFRSF11B (TNF receptor superfamily member 11b)
- TNNT3 (troponin T3, fast skeletal type)
- TRAF3IP3 (TRAF3 interacting protein 3)
- TSNAXIP1 (translin associated factor X interacting protein 1)
- UNC119 (unc-119 lipid binding chaperone)
- USP2 (ubiquitin specific peptidase 2)
- USP7 (ubiquitin specific peptidase 7)
- VAMP2 (vesicle associated membrane protein 2)
- ZNF770 (zinc finger protein 770)
- ZSCAN12 (zinc finger and SCAN domain containing 12)

Decreased expression (99):
- EFNA1 (ephrin A1)
- NR1H2 (nuclear receptor subfamily 1 group H member 2)
- UROS (uroporphyrinogen III synthase)
- LY6D (lymphocyte antigen 6 family member D)
- SLC25A23 (solute carrier family 25 member 23)
- ECH1 (enoyl-CoA hydratase 1)
- BBC3 (BCL2 binding component 3)
- CLK1 (CDC like kinase 1)
- COCH (cochlin)
- USP6NL (USP6 N-terminal like)
- LINS1 (lines homolog 1)
- PDP1 (pyruvate dehydrogenase phosphatase catalytic subunit 1)
- LOC100287590
- RPH3AL (rabphilin 3A like (without C2 domains))
- LMBR1L (limb development membrane protein 1 like)
- ZKSCAN3 (zinc finger with KRAB and SCAN domains 3)
- OTUD3 (OTU deubiquitinase 3)
- LHFPL2 (LHFPL tetraspan subfamily member 2)
- POLR1B (RNA polymerase I subunit B)
- PODXL2 (podocalyxin like 2)
- GADD45A (growth arrest and DNA damage inducible alpha)
- CDKL3 (cyclin dependent kinase like 3)
- PSTPIP2 (proline-serine-threonine phosphatase interacting protein 2)
- MT1H (metallothionein 1H)
- SOAT1 (sterol O-acyltransferase 1)
- TBC1D17 (TBC1 domain family member 17)
- NECAB3 (N-terminal EF-hand calcium binding protein 3)
- LGALS3BP (galectin 3 binding protein)
- PDZRN3 (PDZ domain containing ring finger 3)
- SNIP1 (Smad nuclear interacting protein 1)
- CCNT1 (cyclin T1)
- STAG3 (STAG3 cohesin complex component)
- MAST3 (microtubule associated serine/threonine kinase 3)
- TIMM50 (translocase of inner mitochondrial membrane 50)
- ERN2 (endoplasmic reticulum to nucleus signaling 2)
- ALKBH1 (alkB homolog 1, histone H2A dioxygenase)
- NDRG1 (N-myc downstream regulated 1)
- ANXA1 (annexin A1)
- CASD1 (CAS1 domain sialic acid O acetyltransferase 1)
- RNF121 (ring finger protein 121)
- IMPDH1 (inosine monophosphate dehydrogenase 1)
- SLC27A6 (solute carrier family 27 member 6)
- ITGA5 (integrin subunit alpha 5)
- TAF13 (TATA-box binding protein associated factor 13)
- SPINK4 (serine peptidase inhibitor Kazal type 4)
- SESN1 (sestrin 1)
- P3H4 (prolyl 3-hydroxylase family member 4 (inactive))
- STARD5 (StAR related lipid transfer domain containing 5)
- FBRS (fibrosin)
- ATG7 (autophagy related 7)
- VPS39 (VPS39 subunit of HOPS complex)
- THNSL1 (threonine synthase like 1)
- NACA2 (nascent polypeptide associated complex subunit alpha 2)
- CAMTA2 (calmodulin binding transcription activator 2)
- XKR8 (XK related 8)
- EDEM2 (ER degradation enhancing alpha-mannosidase like protein 2)
- COQ6 (coenzyme Q6, monooxygenase)
- FICD (FIC domain protein adenylyltransferase)
- VGF (VGF nerve growth factor inducible)
- METTL2B (methyltransferase 2B, tRNA N3-cytidine)
- IGFBP2 (insulin like growth factor binding protein 2)
- HS1BP3 (HCLS1 binding protein 3)
- VPS33A (VPS33A core subunit of CORVET and HOPS complexes)
- MBOAT2 (membrane bound glycerophospholipid O-acyltransferase 2)
- FIP1L1 (factor interacting with PAPOLA and CPSF1)
- SOX12 (SRY-box transcription factor 12)
- ANKZF1 (ankyrin repeat and zinc finger peptidyl tRNA hydrolase 1)
- DHRS3 (dehydrogenase/reductase 3)
- ECSIT (ECSIT signaling integrator)
- KCNK15 (potassium two pore domain channel subfamily K member 15)
- RBL1 (RB transcriptional corepressor like 1)
- STAP2 (signal transducing adaptor family member 2)
- MXD3 (MAX dimerization protein 3)
- MORC3 (MORC family CW-type zinc finger 3)
- ABHD18 (abhydrolase domain containing 18)
- LOC642236
- MON1B (MON1 vesicular trafficking associated B)
- TGS1 (trimethylguanosine synthase 1)
- EXOC2 (exocyst complex component 2)
- METTL25B (methyltransferase like 25B)
- GPATCH1 (G-patch domain containing 1)
- USP18 (ubiquitin specific peptidase 18)
- CLUHP3 (CLUH pseudogene 3)
- SKIC2 (SKI2 subunit of superkiller complex)
- IRF2BP1 (interferon regulatory factor 2 binding protein 1)
- FASTKD5 (FASTK mitochondrial RNA regulator 5)
- RASSF1 (Ras association domain family member 1)
- IFT22 (intraflagellar transport 22)
- BICRA (BRD4 interacting chromatin remodeling complex associated protein)
- GTF2A1 (general transcription factor IIA subunit 1)
- MTCL1 (microtubule crosslinking factor 1)
- NCAM2 (neural cell adhesion molecule 2)
- KIAA0753 (KIAA0753)
- ZNF767P (zinc finger family member 767, pseudogene)
- SLC39A7 (solute carrier family 39 member 7)
- SNX16 (sorting nexin 16)
- ZKSCAN4 (zinc finger with KRAB and SCAN domains 4)
- PER3 (period circadian regulator 3)
- TBL1XR1 (TBL1X/Y related 1)
